Silenced gene: TMSB15A
Species: Homo sapiens
Database: CM4AI KOLF21J CRISPRi Gene Perturbation Atlas, Harmonizome

Up-regulated genes (257):
OR2AJ1, PCSK2, HLA-DQA1, OAZ3, PAOX, FOXE3, UBE2NL, EPCIP, LRRTM1, NPIPB9, STPG1, HUS1B, DUXB, ZNF560, BANF2, RBM46, ETV3L, CXCL2, COX4I2, ZGLP1, ASNS, ARL5C, DNAAF6, SELE, VCX3A,
GGTA1, UBQLN1, ABCF2, GJA10, SPDYE8, DAO, AMBP, DAND5, UPK3BL2, MUC5B, SCNN1G, TMEM71, IL17B, SCN2B, PRH2, COX7A1, MEOX1, CNGB1, DLK2, TTLL9, ASTL, ZNF451, WT1, RGS8, FBXO39,
PABIR2, IZUMO4, DNAH8, OSR2, TAC3, KCNK9, NTSR1, PECAM1, PLD3, CLCNKA, FCER1G, MEIG1, ORM2, CD93, BMP3, CHRFAM7A, MT1A, ARMCX5-GPRASP2, PTGDR, AADACL4, FNDC1, UNC5CL, CMTM5, OOSP4A, TLE6,
PPP5C, DENND5B, SPATA31H1, ATP13A5, SFTA2, CDH6, TSKS, DXO, OTP, ZNF534, VTN, SPDYE11, RFX3, SPATA9, RDH10, MYH1, PRG4, LOC124906892, MMP9, CLDN2, TSGA13, POU2AF1, ERAL1, NUDT12, SH3GL3,
RTP3, RAX, VRK1, GPR83, KCNA6, DNMT3B, PNLDC1, ANKRD62, ISLR2, CRX, ACKR5, LGR5, SH2D1B, TMPRSS7, CASQ2, ENDOU, OR2L3, PAX9, OR2AT4, DIRAS3, IARS2, LGALS4, NANOS2, PTPRH, MCHR2,
METTL5, TBPL2, LCP2, SLC22A10, DLK1, HNF1A, ZNF285, DGKQ, TPSD1, CSTF1, ADAM18, KBTBD12, PIGK, SMIM10, SEPHS2, CIDEA, PXYLP1, S1PR5, CCDC190, SCN2A, TREML1, CD8A, IL22RA2, MAGIX, SLC19A2,
GCSAML, LDHAL6A, GNG5B, HEPACAM, LHX1, TMEM255A, GCM1, LORICRIN, ALG10B, DIRAS2, PCDH8, GPT, ANGPTL3, PTPN7, TCF7L1, AQP9, LRRC38, BRDT, CDKN2B, CXXC5, ST6GALNAC2, NAP1L2, RIIAD1, PHF5A, GUCY2F,
CEP295NL, ADGB, H2BK1, DEFB106B, ATF2, TRIM29, TGM7, CCIN, CCER2, CFAP20DC, MYH10, LMBR1L, SOWAHA, IRX3, GPR12, RNF182, ATF5, TEKT5, C14orf39, MESD, CNTF, PLA2G4E, NOP9, WDR38, CPA2,
PAGE2B, EIF1, PCDHB6, KCNB2, LTC4S, CCDC87, OSGIN1, KRT15, FABP12, USP17L7, HSF4, GCNT3, RFX6, GNLY, NXPE1, SRXN1, TEX36, PCDHA7, SERPINB3, TMEM156, DMP1, NAPSA, LRRC36, SEPTIN10, IP6K3,
CD46, FLT4, HHIPL2, IFNGR1, ZNF521, H2BW2, CST9L, FOXD3, HMX1, IL10RA, CNNM3, MSC, CAMK2A, MEF2A, ADGRG1, WFDC11, RGR, ASB5, CLRN1, ARMS2, CRLF1, CFAP107, FAM177B, ZNF28, HEYL,
P2RX5, LOC124905976, OGDH, PCDHGB3, ATOSB, CRH, CD68
